AA-56-KV80_0.1uM
Homo sapiens, Harmonizome dataset NIBR DRUG-seq U2OS MoA Box Gene Expression Profiles

Dose=0.1uM, Almorexant, Orexin OX-1 Antagonists;Orexin OX-2 Antagonists targeting HCRTR1, HCRTR2 (Novartis, 23727689)

Link: https://pubchem.ncbi.nlm.nih.gov/compound/23727689
Set type: drug perturbation
Association: gene-drug perturbation associations by differential expression of gene following drug perturbation
Measurement: gene expression by RNA-seq

Increased expression (1):
JPT1
